Set: CPC019 PC3 6H-bjm-csc-19 brd-k92817986-10.0
Species: Homo sapiens
Database: Enrichr library LINCS L1000 Chem Pert
Set type: genes differentially expressed after treatment with a drug or compound
Resource: https://clue.io/

Up-regulated or higher (20):
ADH5 LRPAP1 PRCP MAIP1 DYNC2LI1 TRIM13 PYGL PHKB NOS3 ADCY2 EPOR SYK DNAH9 CDH3 SNCA UBQLN2 GRID2 AURKA UBE2C ASRGL1

Down-regulated or lower (5):
- AMDHD2 (amidohydrolase domain containing 2)
- CLCN7 (Cl-/H+ antiporter 7)
- CPNE6 (copine 6)
- DHRS2 (dehydrogenase/reductase 2)
- NAXD (NAD(P)HX dehydratase)
